Lacrimal Glands Aire Weeks GSE131073 1
Mus musculus, Enrichr library RNAseq Automatic GEO Signatures Mouse

Study: GSE131073
Set type: genes differentially expressed between conditions of a GEO RNA-seq study

Up-regulated or higher (250):
Ifit1, Sh2d1a, Bgn, Serpinb9, Ighg2c, Ccl8, Arl6ip1, Msn, Ighg1, Foxp3, Tapbp, Irf1, Ifi35, Adgre1, Gbp7, Sla, C1s1, Pld4, Smc4, Fcgr3, Cytip, Cd96, Epb41l2, Dtx3l, Xdh,
Gzmk, Ly6a, Mmp25, Arhgap15, Trac, H2-K1, Irgm1, Plek, Ms4a4b, Nmi, H2-T27, Cd52, Cd86, Cx3cr1, Ctla4, Herc6, Igtp, Lgals9, Parp10, Mndal, Cfb, Ms4a6d, Lgals3bp, Ly6e, Gm8369,
Ifi47, H2-Q4, Gvin-ps6, Igkv8-21, H2-DMa, H2-Eb1, Apol9b, Clec7a, Arhgap45, Gm4841, Adcy7, Nlrc5, Klrc1, Gimap4, Tnfaip8, Trim30a, Sirpa, Clec4a3, C4b, Lyz2, Ctsh, Pik3cd, Rnf213, Samhd1, Zbp1,
Wipf1, Fabp5, Iigp1, Gbp2, Jaml, Pla2g7, Sting1, Gpr65, Unc93b1, H2-Q6, Plac8, Ifitm3, Fxyd5, Ms4a7, Stat2, Plekha2, Ifit3, Clu, Themis, Ptpn22, Lcp2, H2-Ab1, Adar, Psmb10, Ifi203,
H2-DMb1, Rtp4, Il18rap, Entpd1, Trbc1, H2-Aa, Cxcr6, Samd9l, Klrk1, Cp, Myo5a, Tnfrsf1b, Ddx60, Tyrobp, Tcirg1, Tap1, Scpep1, Uba7, Parp12, Erap1, Cxcl9, H2-Q7, Nampt, Pou2af1, H2-D1,
C1ra, Csprs, Fermt3, Cd28, Ifih1, Lck, Cxcl13, Cd3e, Serpinb6b, H2-T10, Iglc2, Psmb9, Gm43302, Arhgap30, Btg1, Coro1a, Gzma, Kynu, Vwa5a, Adgre5, H2-Q2, Cd74, B2m, Laptm5, Nckap1l,
Gbp10, C1qb, Cd5, Trim12c, Ighm, Il2rg, Trafd1, Arrb2, Ddi2, Trbc2, Psme1, Oas1a, Fcer1g, Cxcl16, Klrb1c, Il18bp, Ighv2-2, Tmem140, Stat1, Rigi, Ighv5-17, Cmpk2, Irgm2, Xaf1, Evl,
Cd53, Rac2, Selplg, Sp100, Rsad2, Igkv14-126, C1qa, H2-T22, Bst2, Tlr7, Tasl, Klrd1, Evi2a, Zmynd15, Ctss, Itga4, Syk, Ccr2, Il7r, Gbp11, Cd44, Apof, Ccl5, C1qc, Cd3g,
Tap2, Gbp6, Rassf4, Itgal, Traf1, Icos, Pirb, Psmb8, C3ar1, Alox12e, Shisa5, H2-T23, Oasl2, Tgm2, Lgmn, Vsir, Srgn, Ighv9-3, Sp140, Mpeg1, Irf9, Mefv, Vcam1, Ipcef1, Gatm,
Ptprc, Ly86, BC094916, Serpina3g, Itgb2, Gbp3, Inpp5d, Plbd1, Gbp8, Slfn2, Cd68, Arhgdib, Parp9, Irf7, Itgax, Parp14, Vim, Gbp2b, Ighg2b, Gbp4, Apobec1, Cybb, Znfx1, Trim59, Ms4a6c

Down-regulated or lower (249):
1110065P20Rik, Abhd11, Abhd17a, Abraxas2, Aimp1, Akr1e1, Aldh3b2, Aldh5a1, Aldh7a1, Alg5, Amigo3, Asgr1, Asl, Atp5mc1, Bag1, Bbln, BC004004, BC029214, BC031181, Bcat2, Bckdha, Bckdhb, Bckdk, Bfar, Bglap3,
Bmyc, Bod1, Bola1, C1qtnf4, Ca5b, Cbr1, Ccnq, Cdk5rap3, Cdpf1, Ces1e, Chchd7, Chid1, Chml, Cltb, Clybl, Cnpy2, Cog6, Cope, Copz2, Cry2, Ctnnal1, Cyp39a1, Cyp4a12b, Dad1, Dcxr,
Ddrgk1, Ddt, Dgat2, Dgcr6, Dhrs1, Dhrs7, Dhrs7b, Dnase1, Gpt, Dpm3, Dtnb, Dusp14, Dym, Eef1b2, Eif2b4, Eif3i, Elf5, Elof1, Emc9, Erp29, Esp4, Etfb, Fahd2a, Fam3d, Fdps,
Fmc1, Gabrr2, Gcat, Gcsh, Gde1, Gfus, Ggnbp1, Gm12887, Gm13539, Gm13722, Gnptg, Gpat4, Gpr108, Gpr180, Grhpr, Grk1, Grpel1, Gstk1, Gstm1, Gstm2, Gstt3, Guk1, H2ac18, H2aj, Hagh,
Hddc3, Hdhd3, Hint2, Hopx, Hsd17b10, Hsd3b2, Htatip2, Dap, Ift46, Iftap, Iscu, Isoc2a, Isoc2b, Itga2b, Jmjd8, Kazald1, Krtcap2, Lactb2, Lage3, Lcmt1, Ly6g6e, Lyplal1, Macrod1, Map1lc3a, MARC2,
Mccc1, Mcee, Mcrip2, Mea1, Mettl26, Micos13, Mien1, Mpc2, Mpnd, Mpv17l2, Mrpl12, Mrpl28, Mrpl48, Mrpl53, Mrps14, Mrps21, Mrps24, Mrps34, Mrps28, Mydgf, Naa10, Nat8f1, Naxd, Naxe, Ndufa9,
Ndufb11, Ndufb9, Ndufc1, Ndufs6, Ndufv1, Neu2, Nipsnap2, Nme2, Npdc1, Nrg4, Nudt18, Nudt22, Nudt8, Ogfod2, Os9, Osgin1, Pcx, Pecr, Pex11g, Pex39, Ggt1, Pigyl, Pla2g12a, Pla2g2c, Plcb1,
Pradc1, Prdx6, Pycr2, Pyroxd2, Rab25, Rab26, Rab3a, Rabac1, Ropn1l, RP24-370L8.11, Rpl36al, Rps18-ps5, Sars1, Scgb1b3, Scgb1b34-ps, Scgb2b21, Scgb2b3, Scn8a, Sdhb, Serf2, Sil1, Sirt4, Slc25a29, Slc25a33, Slc27a2,
Slc35b2, Slc35h1, Slc39a7, Slc67a1, Smim14, Smim7, Spaca3, Spr-ps1, Srp9, Ss18l2, Ssr4, Stard10, Stc2, STRA13, Suclg1, Svip, Sys1, Syt3, Sytl1, Tcn2, Timm13, Timm17b, Tmed3, Tmem139, Tmem203,
Tmem205, Tmem219, Tmem234, Tmem242, Tmem254, Tmem258, Tor2a, Tpd52l1, Trappc6a, Trpt1, Tsr3, Tst, Ttc7b, Ttyh1, Tulp1, Tysnd1, Ubxn10, Ufc1, Uqcr11, Urod, Vmac, Xrra1, Yif1a, Zfp787
